# CRCGN017_MCF10A.TP53.M_24H:A09

Organism: Homo sapiens
Source: Harmonizome dataset Carcinogenome Chemical Perturbation Carcinogenicity Signatures
Set type: small molecule perturbation
Association: gene-small molecule perturbation associations by differential expression of gene following small molecule perturbation
Measurement: gene expression by L1000 assay

acetohexamide 11.19 um perturbation at 24 h in MCF10A.TP53.M (Carcinogenome)

Increased expression (11):
- ADO (2-aminoethanethiol dioxygenase)
- SPAG4 (sperm associated antigen 4)
- AGR2 (anterior gradient 2, protein disulphide isomerase family member)
- COMP (cartilage oligomeric matrix protein)
- LGMN (legumain)
- CHN1 (chimerin 1)
- TPD52L2 (TPD52 like 2)
- SH3BP5 (SH3 domain binding protein 5)
- KDM5A (lysine demethylase 5A)
- NRBF2 (nuclear receptor binding factor 2)
- GLIPR1 (GLI pathogenesis related 1)

Decreased expression (30):
- OXA1L (OXA1L mitochondrial inner membrane insertase)
- TEX10 (testis expressed 10)
- PRPF4 (pre-mRNA splicing tri-snRNP complex factor PRPF4)
- G3BP1 (G3BP stress granule assembly factor 1)
- NSDHL (NAD(P) dependent 3-beta-hydroxysteroid dehydrogenase NSDHL)
- PSIP1 (PC4 and SRSF1 interacting protein 1)
- THAP11 (THAP domain containing 11)
- SLC31A1 (solute carrier family 31 member 1)
- RALGDS (ral guanine nucleotide dissociation stimulator)
- KRT14 (keratin 14)
- F8A2 (coagulation factor VIII associated 2)
- HDHD3 (haloacid dehalogenase like hydrolase domain containing 3)
- NMRK1 (nicotinamide riboside kinase 1)
- RABEPK (Rab9 effector protein with kelch motifs)
- GDI1 (GDP dissociation inhibitor 1)
- IKBKG (inhibitor of nuclear factor kappa B kinase regulatory subunit gamma)
- SIGLEC15 (sialic acid binding Ig like lectin 15)
- TAFAZZIN (tafazzin, phospholipid-lysophospholipid transacylase)
- PSMD5 (proteasome 26S subunit, non-ATPase 5)
- FKBP15 (FKBP prolyl isomerase family member 15)
- SLC31A2 (solute carrier family 31 member 2)
- PPP6C (protein phosphatase 6 catalytic subunit)
- PKD2L1 (polycystin 2 like 1, transient receptor potential cation channel)
- MUC7 (mucin 7, secreted)
- POLE3 (DNA polymerase epsilon 3, accessory subunit)
- UBTD1 (ubiquitin domain containing 1)
- CD74 (CD74 molecule)
- SEC61B (SEC61 translocon subunit beta)
- SLC29A2 (solute carrier family 29 member 2)
- TRIM32 (tripartite motif containing 32)
